# BRD-K25690923_-666_COV644_6.0_h_40.0_um

Organism: Homo sapiens
Source: Harmonizome dataset LINCS L1000 CMAP Signatures of Differentially Expressed Genes for Small Molecules
Set type: small molecule perturbation
Association: gene-small molecule associations by differential expression of gene following small molecule perturbation
Measurement: gene expression by L1000 assay

Increased expression (54):
- 1060P11.3
- ALDH5A1 (aldehyde dehydrogenase 5 family member A1)
- APOC1 (apolipoprotein C1)
- ASPN (asporin)
- CEP57 (centrosomal protein 57)
- COL1A2 (collagen type I alpha 2 chain)
- COL6A1 (collagen type VI alpha 1 chain)
- CPE (carboxypeptidase E)
- CRIP2 (cysteine rich protein 2)
- DCN (decorin)
- EIF5A (eukaryotic translation initiation factor 5A)
- ENC1 (ectodermal-neural cortex 1)
- FEZ1 (fasciculation and elongation protein zeta 1)
- HLA-DQA1 (major histocompatibility complex, class II, DQ alpha 1)
- HSP90AB1 (heat shock protein 90 alpha family class B member 1)
- IGFBP5 (insulin like growth factor binding protein 5)
- IGHD (immunoglobulin heavy constant delta)
- IGHM (immunoglobulin heavy constant mu)
- IGKV1-5 (immunoglobulin kappa variable 1-5)
- IGKV4-1 (immunoglobulin kappa variable 4-1)
- IGL (immunoglobulin lambda locus)
- LUM (lumican)
- MICAL2 (microtubule associated monooxygenase, calponin and LIM domain containing 2)
- MMD (monocyte to macrophage differentiation associated)
- NR4A2 (nuclear receptor subfamily 4 group A member 2)
- OBSL1 (obscurin like cytoskeletal adaptor 1)
- PAPSS2 (3'-phosphoadenosine 5'-phosphosulfate synthase 2)
- PBX3 (PBX homeobox 3)
- PCK1 (phosphoenolpyruvate carboxykinase 1)
- PDLIM1 (PDZ and LIM domain 1)
- PDLIM3 (PDZ and LIM domain 3)
- PEG3 (paternally expressed 3)
- POSTN (periostin)
- RAD21 (RAD21 cohesin complex component)
- SERPINA1 (serpin family A member 1)
- SFRP4 (secreted frizzled related protein 4)
- SLC38A2 (solute carrier family 38 member 2)
- SOX17 (SRY-box transcription factor 17)
- SPOCK2 (SPARC (osteonectin), cwcv and kazal like domains proteoglycan 2)
- SPRY1 (sprouty RTK signaling antagonist 1)
- STC1 (stanniocalcin 1)
- SULF1 (sulfatase 1)
- TCEAL2 (transcription elongation factor A like 2)
- TCF4 (transcription factor 4)
- TFAP2A (transcription factor AP-2 alpha)
- THBS2 (thrombospondin 2)
- TM4SF1 (transmembrane 4 L six family member 1)
- TMEM158 (transmembrane protein 158)
- WARS1 (tryptophanyl-tRNA synthetase 1)
- XIST (X inactive specific transcript)
- ZFPM2 (zinc finger protein, FOG family member 2)
- ZIC1 (Zic family zinc finger 1)
- ZNF331 (zinc finger protein 331)
- ZSCAN18 (zinc finger and SCAN domain containing 18)

Decreased expression (68):
- ACOT9 (acyl-CoA thioesterase 9)
- ADGRG2 (adhesion G protein-coupled receptor G2)
- AHNAK2 (AHNAK nucleoprotein 2)
- ALDH1A1 (aldehyde dehydrogenase 1 family member A1)
- ANXA6 (annexin A6)
- AP2B1 (adaptor related protein complex 2 subunit beta 1)
- ARID4B (AT-rich interaction domain 4B)
- ARL6IP5 (ARF like GTPase 6 interacting protein 5)
- BAD (BCL2 associated agonist of cell death)
- CD151 (CD151 molecule (Raph blood group))
- CD24 (CD24 molecule)
- CXCL1 (C-X-C motif chemokine ligand 1)
- CYTL1 (cytokine like 1)
- DDX3Y (DEAD-box helicase 3 Y-linked)
- DKK1 (dickkopf Wnt signaling pathway inhibitor 1)
- DLG5 (discs large MAGUK scaffold protein 5)
- EBP (EBP cholestenol delta-isomerase)
- EEF1D (eukaryotic translation elongation factor 1 delta)
- EIF1AY (eukaryotic translation initiation factor 1A Y-linked)
- FHL2 (four and a half LIM domains 2)
- FLNB (filamin B)
- FOXJ3 (forkhead box J3)
- GABRP (gamma-aminobutyric acid type A receptor subunit pi)
- GPX3 (glutathione peroxidase 3)
- HMG20B (high mobility group 20B)
- HMGCS1 (3-hydroxy-3-methylglutaryl-CoA synthase 1)
- HSPB8 (heat shock protein family B (small) member 8)
- IGFBP4 (insulin like growth factor binding protein 4)
- IL6ST (interleukin 6 cytokine family signal transducer)
- KCNJ15 (potassium inwardly rectifying channel subfamily J member 15)
- KDM5D (lysine demethylase 5D)
- KLHL21 (kelch like family member 21)
- KPNB1 (karyopherin subunit beta 1)
- KRT15 (keratin 15)
- LGALS3BP (galectin 3 binding protein)
- LTBP3 (latent transforming growth factor beta binding protein 3)
- LY6E (lymphocyte antigen 6 family member E)
- MAGEA3 (MAGE family member A3)
- MAGEA6 (MAGE family member A6)
- MME (membrane metalloendopeptidase)
- MMP7 (matrix metallopeptidase 7)
- MSRB2 (methionine sulfoxide reductase B2)
- MYCBP (MYC binding protein)
- NPC2 (NPC intracellular cholesterol transporter 2)
- PCOLCE2 (procollagen C-endopeptidase enhancer 2)
- PLAGL1 (PLAG1 like zinc finger 1)
- PLEC (plectin)
- PNMA1 (PNMA family member 1)
- PPARG (peroxisome proliferator activated receptor gamma)
- PROM1 (prominin 1)
- PUF60 (poly(U) binding splicing factor 60)
- RPS4Y1 (ribosomal protein S4 Y-linked 1)
- SERPINB5 (serpin family B member 5)
- SFN (stratifin)
- SLIRP (SRA stem-loop interacting RNA binding protein)
- SPINT2 (serine peptidase inhibitor, Kunitz type 2)
- SSR3 (signal sequence receptor subunit 3)
- SUB1 (SUB1 regulator of transcription)
- TBL1X (transducin beta like 1 X-linked)
- TCN1 (transcobalamin 1)
- TFF3 (trefoil factor 3)
- TGFBR2 (transforming growth factor beta receptor 2)
- TMED3 (transmembrane p24 trafficking protein 3)
- TNFAIP8 (TNF alpha induced protein 8)
- TNIP1 (TNFAIP3 interacting protein 1)
- TPM1 (tropomyosin 1)
- TSPAN3 (tetraspanin 3)
- WDTC1 (WD and tetratricopeptide repeats 1)
